Screen: Cell-essential genes from a targeted transcription factor screen in OCI-AML-3
Species: Homo sapiens
Database: BioGRID ORCS
Description: this is not a genome-wide screen; the authors screened a targeted transcription factor domain library in AML versus non-AML cells
Cells: OCI-AML-3 (Acute Myeloid Leukemia Cell Line)
Setup: Timecourse, 12 Doublings
Phenotype: cell proliferation
Library: CRISPRn Targeted Transcription Factor Domain Library (Vakoc, 2018) (CRISPRn, knockout, Cas9)
Format: Pool, negative selection
Genes scored: 1427
Analysis: Log2 Fold Change (L2FC)
Hit criterion: Score.1 (CRISPR Score (CS)) < -1.5
Study: Tarumoto Y (2018), PMID 29526696

Hits (89):
- MYB (MYB proto-oncogene, transcription factor): CRISPR Score (CS) -8.18
- HOXA13 (homeobox A13): CRISPR Score (CS) -8.12
- IRF8 (interferon regulatory factor 8): CRISPR Score (CS) -7.42
- MYC (MYC proto-oncogene, bHLH transcription factor): CRISPR Score (CS) -6.88
- ATF4 (activating transcription factor 4): CRISPR Score (CS) -6.61
- TTF1 (transcription termination factor 1): CRISPR Score (CS) -6.56
- CDC5L (cell division cycle 5 like): CRISPR Score (CS) -6.38
- MEF2D (myocyte enhancer factor 2D): CRISPR Score (CS) -5.87
- TERF1 (telomeric repeat binding factor 1): CRISPR Score (CS) -5.79
- CTCF (CCCTC-binding factor): CRISPR Score (CS) -5.68
- CEBPA (CCAAT enhancer binding protein alpha): CRISPR Score (CS) -5.29
- SPI1 (Spi-1 proto-oncogene): CRISPR Score (CS) -4.91
- ZPR1 (ZPR1 zinc finger): CRISPR Score (CS) -4.9
- THAP1 (THAP domain containing 1): CRISPR Score (CS) -4.85
- ZNF143 (zinc finger protein 143): CRISPR Score (CS) -4.58
- MAX (MYC associated transcriptional regulator X): CRISPR Score (CS) -4.58
- ZNF277 (zinc finger protein 277): CRISPR Score (CS) -4.53
- ZEB2 (zinc finger E-box binding homeobox 2): CRISPR Score (CS) -4.47
- E2F3 (E2F transcription factor 3): CRISPR Score (CS) -4.28
- TFAP4 (transcription factor AP-4): CRISPR Score (CS) -4.28
- YY1 (YY1 transcription factor): CRISPR Score (CS) -4.09
- UBTF (upstream binding transcription factor): CRISPR Score (CS) -4.05
- AHR (aryl hydrocarbon receptor): CRISPR Score (CS) -3.94
- FOXD4L5 (forkhead box D4 like 5): CRISPR Score (CS) -3.89
- NFE2L1 (NFE2 like bZIP transcription factor 1): CRISPR Score (CS) -3.79
- ZNF335 (zinc finger protein 335): CRISPR Score (CS) -3.72
- YBX1 (Y-box binding protein 1): CRISPR Score (CS) -3.72
- TERF2 (telomeric repeat binding factor 2): CRISPR Score (CS) -3.71
- ZFP64 (ZFP64 zinc finger protein): CRISPR Score (CS) -3.7
- ZBTB11 (zinc finger and BTB domain containing 11): CRISPR Score (CS) -3.68
- HINFP (histone H4 transcription factor): CRISPR Score (CS) -3.61
- ZZZ3 (zinc finger ZZ-type containing 3): CRISPR Score (CS) -3.6
- GABPA (GA binding protein transcription factor subunit alpha): CRISPR Score (CS) -3.55
- THAP11 (THAP domain containing 11): CRISPR Score (CS) -3.43
- THAP12 (THAP domain containing 12): CRISPR Score (CS) -3.39
- IKZF1 (IKAROS family zinc finger 1): CRISPR Score (CS) -3.37
- SNAPC4 (small nuclear RNA activating complex polypeptide 4): CRISPR Score (CS) -3.34
- NFYC (nuclear transcription factor Y subunit gamma): CRISPR Score (CS) -3.31
- ETS2 (ETS proto-oncogene 2, transcription factor): CRISPR Score (CS) -3.23
- CBFB (core-binding factor subunit beta): CRISPR Score (CS) -3.16
- ZNF207 (zinc finger protein 207): CRISPR Score (CS) -3.16
- CEBPZ (CCAAT enhancer binding protein zeta): CRISPR Score (CS) -3.16
- SP1 (Sp1 transcription factor): CRISPR Score (CS) -3.16
- FOXD4L6 (forkhead box D4 like 6): CRISPR Score (CS) -3.15
- TFDP1 (transcription factor Dp-1): CRISPR Score (CS) -3.15
- NFYA (nuclear transcription factor Y subunit alpha): CRISPR Score (CS) -3.04
- POU2F1 (POU class 2 homeobox 1): CRISPR Score (CS) -3.03
- HMGB1 (high mobility group box 1): CRISPR Score (CS) -3.02
- SMARCE1 (SWI/SNF related BAF chromatin remodeling complex subunit E1): CRISPR Score (CS) -2.84
- TADA2B (transcriptional adaptor 2B): CRISPR Score (CS) -2.81
- FOXD4L1 (forkhead box D4 like 1): CRISPR Score (CS) -2.72
- ZBTB17 (zinc finger and BTB domain containing 17): CRISPR Score (CS) -2.71
- TOX4 (TOX high mobility group box family member 4): CRISPR Score (CS) -2.71
- RUNX2 (RUNX family transcription factor 2): CRISPR Score (CS) -2.63
- SRF (serum response factor): CRISPR Score (CS) -2.51
- PRDM15 (PR/SET domain 15): CRISPR Score (CS) -2.39
- UNCX (UNC homeobox): CRISPR Score (CS) -2.37
- MTA2 (metastasis associated 1 family member 2): CRISPR Score (CS) -2.3
- CERS2 (ceramide synthase 2): CRISPR Score (CS) -2.3
- GTF3A (general transcription factor IIIA): CRISPR Score (CS) -2.23
- TSC22D4 (TSC22 domain family member 4): CRISPR Score (CS) -2.21
- PKNOX1 (PBX/knotted 1 homeobox 1): CRISPR Score (CS) -2.2
- MYBL2 (MYB proto-oncogene like 2): CRISPR Score (CS) -2.18
- MEF2C (myocyte enhancer factor 2C): CRISPR Score (CS) -2.18
- ZNF696 (zinc finger protein 696): CRISPR Score (CS) -2.16
- RARA (retinoic acid receptor alpha): CRISPR Score (CS) -2.11
- REST (RE1 silencing transcription factor): CRISPR Score (CS) -2.06
- SUB1 (SUB1 regulator of transcription): CRISPR Score (CS) -2.03
- ZNF407 (zinc finger protein 407): CRISPR Score (CS) -1.99
- MTF1 (metal regulatory transcription factor 1): CRISPR Score (CS) -1.99
- PRDM9 (PR/SET domain 9): CRISPR Score (CS) -1.92
- ZFAT (zinc finger and AT-hook domain containing): CRISPR Score (CS) -1.92
- FOXD4 (forkhead box D4): CRISPR Score (CS) -1.91
- KLF16 (KLF transcription factor 16): CRISPR Score (CS) -1.85
- ARNT (aryl hydrocarbon receptor nuclear translocator): CRISPR Score (CS) -1.84
- ARID1A (AT-rich interaction domain 1A): CRISPR Score (CS) -1.81
- MBD2 (methyl-CpG binding domain protein 2): CRISPR Score (CS) -1.76
- ZNF574 (zinc finger protein 574): CRISPR Score (CS) -1.75
- POU5F1 (POU class 5 homeobox 1): CRISPR Score (CS) -1.71
- RXRA (retinoid X receptor alpha): CRISPR Score (CS) -1.71
- ZNF706 (zinc finger protein 706): CRISPR Score (CS) -1.7
- RCOR1 (REST corepressor 1): CRISPR Score (CS) -1.67
- SETDB1 (SET domain bifurcated histone lysine methyltransferase 1): CRISPR Score (CS) -1.66
- HOXA11 (homeobox A11): CRISPR Score (CS) -1.59
- TFAM (transcription factor A, mitochondrial): CRISPR Score (CS) -1.55
- KDM5C (lysine demethylase 5C): CRISPR Score (CS) -1.54
- SSRP1 (structure specific recognition protein 1): CRISPR Score (CS) -1.53
- GMEB1 (glucocorticoid modulatory element binding protein 1): CRISPR Score (CS) -1.51
- HOXA10 (homeobox A10): CRISPR Score (CS) -1.5
